Gene set: BD-02-US28_10uM
Species: Homo sapiens
Database: Harmonizome dataset NIBR DRUG-seq U2OS MoA Box Gene Expression Profiles
Description: Dose=10uM, Nvp-qav-680, Angiogenesis Inhibitors;Apoptosis Inducers;Nicotinamide Phosphoribosyltransferase (NMPRTase) Inhibitors targeting PTGDR2 (Novartis, 11508736)
Link: https://pubchem.ncbi.nlm.nih.gov/compound/11508736
Set type: drug perturbation
Association: gene-drug perturbation associations by differential expression of gene following drug perturbation
Measurement: gene expression by RNA-seq

Increased expression (10):
- THOC6 (THO complex subunit 6)
- GNAS (GNAS complex locus)
- KISS1 (KiSS-1 metastasis suppressor)
- MYL2 (myosin light chain 2)
- CRYAB (crystallin alpha B)
- HDAC5 (histone deacetylase 5)
- MT2A (metallothionein 2A)
- ALPL (alkaline phosphatase, biomineralization associated)
- PPP1R14B (protein phosphatase 1 regulatory inhibitor subunit 14B)
- TGM2 (transglutaminase 2)

Decreased expression (1):
- ELAVL1 (ELAV like RNA binding protein 1)
